Organism: Homo sapiens
Source: Harmonizome dataset Tahoe Therapeutics Tahoe 100M Perturbation Atlas
Set type: drug perturbation
Association: gene-drug perturbation associations by differential expression of gene following drug perturbation
Measurement: gene expression by RNA-seq

Increased expression (100):
FNDC3B, NFAT5, WAC, TAF15, WWOX, TRIO, HIF1A, NCKAP1, BIRC3, ALCAM, KTN1, NDRG1, SOD2, SPTBN1, TNPO1, ZEB1, MARCHF6, XPO1, UBA6, FLNB, SLMAP, NPM1, STAT3, TOP2A, DYNC1H1,
AHNAK, SMAD3, UHMK1, PUM2, ITGB1, PRELID2, RNF145, SMURF2, YAP1, PCBP2, PAWR, KDM3A, RBM5, EIF3A, APP, ITSN2, UGCG, ANKRD11, ADAM17, ATP13A3, OGA, UBE2E2, ZNF451, HNRNPH1, CEP350,
KMT2C, PTPRJ, FRMD6, COG5, DIP2B, ERO1A, P4HA1, RAB2A, MLLT10, SEC23A, RB1CC1, ACSL3, TP53BP1, EPS8, HDAC2, NEK7, LMO7, AKAP13, MAP4K4, SAMD4A, YWHAZ, NEMF, MYH9, MIER1, DIDO1,
MAP3K2, EIF4G2, CDC73, NIPBL, ACTR3, ZMYM2, MARCHF7, MDM2, TM9SF3, EIF3E, RASA2, TIAL1, ARHGEF28, CLIP1, PPP6R3, SBF2, MAGI3, CXCL2, TBL1XR1, RABGEF1, TMOD3, XPOT, CNOT6L, FUT8, GLS2

Decreased expression (100):
GAPDH, TMSB10, HSP90AA1, FTL, TFPI2, PDE4D, PM20D1, VIM, ROBO2, TXNRD1, GRAMD1B, PITPNC1, ACTG1, EGR1, AKAP12, RPLP1, PABPC1, FGB, POTEF, PKM, RPL19, RPS12, SEMA3C, NQO1, RPLP0,
SVIL, KYNU, STC1, RPS4Y1, THSD4, SLC2A3, S100A6, HDAC9, TPI1, PTMA, RPL30, MAP3K20, PDLIM5, IER3, OSMR, PFN1, IGF2, PRDX1, YBX1, GPRC5A, LOC112694756, RACK1, RPL23, FTH1, MAML3,
RPS21, MT2A, KLF6, EFNA5, TFPI, DDAH1, NTN4, CXCL8, HNRNPC, DENND4A, DOCK5, NAV3, LOC102724023, RPS19, RASAL2, S100A11, RPL37A, HMGA1, PLS3, SLC38A2, EEF2, HNRNPA2B1, NR4A2, RPS16, XRCC5,
RAB7A, KCNQ5, PHLDA1, EDIL3, RTN4, MCL1, S100A9, RPL8, CITED2, MYOF, BMP6, MTHFD2L, ARPC2, NRG1, TAGLN2, ANXA1, RPS20, DNAJC1, EIF4A1, SERF2, SMOC1, ATP5F1A, DDX5, BMP5, RPL18

Gene set: Benproperine (phosphate)_NCI-H2030
Benproperine (phosphate) perturbation in NCI-H2030 cell line (Tahoe Therapeutics)
